Gene set: BRD-A19633847_PERHEXILINE MALEATE_PC3_6.0_h_10.0_um
Species: Homo sapiens
Database: Harmonizome dataset LINCS L1000 CMAP Signatures of Differentially Expressed Genes for Small Molecules
Set type: small molecule perturbation
Association: gene-small molecule associations by differential expression of gene following small molecule perturbation
Measurement: gene expression by L1000 assay

Increased expression (34):
NNMT CPE HSPA6 SLCO4A1 TXNDC9 NPC1 PTGS2 CLEC7A S100A9 APOD GEM SASH1 TNFAIP6 TPBG GLRX TTC39A AKR1C2 HMOX1 ANKRD12 EPB41L3 IGHM DDIT4 SLPI C3 NEAT1
CD163 GULP1 PTGIS KCNJ2 SPON1 TWIST1 AKR1C1 ETV1 FOXO1

Decreased expression (18):
UTP14A, TLCD3A, ABCE1, SLC5A6, MRPS2, SRSF7, BCLAF1, RRP1B, 1060P11.3, EFNB2, TDG, CXADR, EPN2, BIRC2, NOP16, LYPLA1, RPIA, DKK3
